Organism: Homo sapiens
Source: CM4AI KOLF21J CRISPRi Gene Perturbation Atlas, Harmonizome

Up-regulated genes (246):
DYNLT2, DBX2, SPG11, PADI1, PSORS1C1, SLC39A5, LAMP5, PHKB, COPZ1, LDHC, INSYN1, TAL2, NHLRC4, MTMR12, TGM6, TMEM250, EZHIP, BTNL2, SMIM9, GSTA2, GRIFIN, PNLIPRP2, EVA1B, NEDD9, SELENON,
CAPN9, TTC23L, OLFML1, CPLANE1, MCHR2, CHEK2, H1-8, GHRH, KCNK6, RUVBL2, OR13H1, DEFB114, CSAG1, CBFB, KIF4B, VSX2, BSPH1, FPR1, TESPA1, E2F8, PCDHGB1, SGCA, NR2E1, ZAR1, AKAP9,
DMD, PRG4, DRC8, MAPK11, SIX6, CREB3L3, TXLNB, SPATA9, PTPN22, SIL1, NEUROG3, RLBP1, PRR29, MUC22, NMUR2, CFP, ARHGAP40, ASGR2, LSP1, CARD8, MLIP, SERPIND1, AKR7L, ANKRD63, RSPH4A,
MAGEA12, SHH, CFAP206, ABCD2, CFC1, GLIPR1, UQCC2, CYBB, MOSMO, ARGFX, ARSA, AZGP1, MPDZ, OXGR1, ZNF677, CIMIP2C, SULT2A1, NCAPD2, PLAAT2, HSD11B1, KLHL33, FCHSD1, SIX1, TNNI1, IL31RA,
FAM209A, ANO9, SPMAP2L, TRPM8, MAGEB17, FIMP1, PGLYRP2, OTUD4, SLITRK1, SYTL4, CTSE, CELA2A, AGTR1, BTN1A1, C11orf86, SPIN1, WDR64, PDHA2, RFPL3, SMAGP, XPNPEP2, AK3, SSTR1, SETD5, TLR4,
LARP4B, CLCA1, ERAP2, TESK1, ABCA13, CCER1, HPS3, NLRP1, MYOM2, KCTD4, CNPY3, GALNT7, GPR75, FITM1, CEBPA, NDST4, PCDHGB5, GAL3ST2, CDYL2, TMEM213, CEACAM16, ACKR1, ZNF843, CHFR, PLCD4,
GALNT3, PRND, CPSF4L, HCRT, SLC2A2, TAC4, SMIM31, CLEC18C, WIPF1, GABRG1, SPSB3, CLDN5, CHAT, PEAR1, VWC2L, CLCNKA, DEPP1, NCF1, C1QL2, APOC2, CEMP1, RPEL1, PDE6C, RANBP3L, NR3C1,
SLC5A9, CNTN6, CHCHD7, WFDC6, GRXCR1, DYNAP, SLC11A1, LBHD1, GANC, QRFP, LGSN, SNRPA, C6, SPRR2G, OAZ1, KCNMB3, IDI2, EGR2, DNAJB13, PABIR2, SPON1, CPSF1, MOV10L1, IFIT1B, SPMIP5,
RTN4RL1, LGALS14, NTRK2, CD8B, PF4V1, GPRC5A, S100Z, SLC35G2, EXOC1L, SPATA4, ZBED6, TBCB, PRSS36, H2AC19, TMPRSS11F, P2RY8, HPX, FAM3D, SLC5A8, SAMD11, FCAMR, GFI1, OTUD6A, TMEM235, APOA5,
TACR2, OOSP4B, KDM6A, WNT2, OIT3, TRIM29, CD5, GPR65, APOB, POTEI, GRIN2C, KCNK3, ASB4, SFTA2, PDCD1, CST1, NLRC3, CPHXL, RAB19, WNT9B, TPPP3

Silenced gene: ERI2
